Organism: Homo sapiens
Source: ChEA3 benchmark signatures
Content: genes that go down after a single transcription factor is knocked out, knocked down or overexpressed (GEO study)

Genes (341):
A2M-AS1, ABCA13, ABCA17P, ABCD3, ABHD13, ACADSB, ADAM1A, AGL, AGPAT5, AIM2, AKAP11, ALG10B, ALKBH8, ALOX12, AMDHD1, AMY2B, ANKRD36B, ANKS4B, ANXA1, ARHGAP12, ARHGAP18, ARL6, ART3, ASAP1-IT1, ATP1B1,
ATP8B4, B3GLCT, BBS10, BCDIN3D, BEND6, C3AR1, C5AR1, CAMK1, CAMK1D, CARD6, CARD8-AS1, CCDC138, CCDC26, CCDC81, CCL2, CCL20, CCL4, CCL7, CCL8, CCNE2, CCPG1, CCRL2, CD302, CD36, CD83,
CDK5R1, CDKN2B, CEMIP2, CENPK, CENPS, CEP97, CFAP44, CHAC2, CHRNA5, CHST2, CIP2A, CPPED1, CRNKL1, CSF1R, CTSG, CX3CR1, CXCL10, CYP1B1-AS1, DAPK1-IT1, DBR1, DCSTAMP, DHFR, DHFR2, DLGAP4-AS1, DMXL1,
DNAAF4, DNAJB6, DOCK10, DSG4, DUSP14, EGR2, EHHADH, ELAC1, ELL3, EMB, EMBP1, ENTPD3-AS1, EOGT, EPHA1, EPS8, ERV3-2, ETNK2, EVI2B, FAHD2CP, FAM217B, FANCL, FAR1, FASTKD5, FBXO15, FCGR1BP,
FCGR1CP, FGD4, FGF7, FKRP, FKTN, FPGT, FPR2, FRMPD1, FZD7, GABRE, GAPT, GAS6-AS1, GASK1A, GBA1LP, GBGT1, GCH1, GIMAP6, GJA1, GJB2, GLIPR1, GLIPR2, GOLGA2P2Y, GPAT3, GPR18, GPR34,
GPR65, GPR82, GPR84, GPRASP2, GSPT2, GXYLT1, GZMA, H2AC16, H2BC3, H4C1, H4C4, HCAR3, HELLS, HRH1, HTR7P1, HTRA4, ICMT-DT, ID2B, IER3, IFT70B, IL10RB-DT, IL18R1, IL22RA2, IL38, IL7R,
IMMP1L, INHBA, INPP4B, INTS7, IPCEF1, IQCH-AS1, ITGB2-AS1, ITPR2, KCNE1, KCTD12, KIR2DL4, KRCC1, KRT13, KRTAP4-4, KRTAP4-5, L3MBTL3, LACC1, LGALS12, LINC00342, LINC00537, LINC00597, LINC01282, LRRC63, LRRC69, LRRCC1,
LYPLAL1, LYRM7, MAB21L3, MAFB, MAP7, MAT2A, MATCAP2, MB, MIR155HG, MIR22HG, MIR503HG, MIR646HG, MROCKI, MRPL1, MS4A3, MSTN, MTMR6, NABP1, NAPEPLD, NCEH1, NCF1, NDFIP2, NDUFAF4, NEDD4, NFE2L3,
NFE4, NID2, NLRC3, NLRP2, NLRP7, NPFFR2, NRG4, OLR1, OTUD6B, OTUD6B-AS1, OXTR, PAN3-AS1, PDCD4-AS1, PFAS, PHACTR1, PHAX, PHF14, PHOSPHO2, PIGM, PLAC8, PLCL1, PLEKHA8P1, PLGLA, PLS1, PMAIP1,
POLA1, POP5, PPBP, PRKACB, PRKAR2B, PRKXP1, PRMT6, PRR16, PSCA, PSMA3-AS1, PTAFR, PTGR2, PTPN22, PTPN4, PTPRH, PXMP2, RAB30-DT, RAB7B, RAD9B, RBMXL1, RIN2, RSAD2, SACS, SAMD13, SAMD9,
SDHAF3, SEC14L1P1, SERPINI1, SGIP1, SGK1, SGMS1, SHISA2, SIRPB2, SIRPD, SLA, SLAMF7, SLC16A9, SLC27A2, SLC31A2, SLC5A3, SMIM30, SMKR1, SOCS6, SP140, SPC25, SPOCK1, SPRED1, SPRTN, SPRY2, SRD5A3,
SREK1IP1, ST3GAL6, STK38L, SUCNR1, SUGCT, SYNC, TAFA2, TCTA, TDO2, TDRD9, TGFBI, TLR2, TLR4, TM6SF1, TMA16, TMEM121B, TMEM44-AS1, TMEM52B, TMLHE-AS1, TNF, TNFSF4, TPT1P8, TRAC, TRAK2, TREM1,
TREM2, TRIM21, TSPAN2, TSPYL4, UPB1, USP53, VPREB1, VSIG4, WASHC4, WASHC5, WBP2NL, WDR76, ZBED5-AS1, ZBED8, ZBTB1, ZFP62, ZNF124, ZNF225, ZNF239, ZNF248, ZNF260, ZNF268, ZNF271P, ZNF280C, ZNF281,
ZNF37A, ZNF37BP, ZNF407-AS1, ZNF420, ZNF432, ZNF605, ZNF655, ZNF658, ZNF670, ZNF708, ZNF780A, ZNF804A, ZNF816, ZNHIT6, ZSCAN16, ZXDC

Experiment: ZXDC KD HUMAN GSE45417 CREEDSID GENE 885 DOWN
